Gene set: Total Ifn-Stimulated Hiv-1-Infected Macrophages GSE158434 5
Species: Homo sapiens
Database: Enrichr library RNAseq Automatic GEO Signatures Human
Study: GSE158434
Set type: genes differentially expressed between conditions of a GEO RNA-seq study

Up-regulated or higher (250):
ACP2, ADAR, ADM, AGRN, AGTRAP, APOBEC3A, APOBEC3G, APOL1, APOL3, APOL6, ATF5, ATP13A1, BAK1, BATF2, BIRC3, BLZF1, BST2, C1QB, C2, C3AR1, C5, CALCOCO2, CARD16, CASP1, CASP10,
CCL5, CCL8, CCNA1, CD274, CD38, CD40, CD47, CD72, CD80, CFB, CHMP5, CMPK2, CMTR1, CNP, COBL, COXFA4L3, CSRNP1, CTNNBL1, CTSL, CXCL16, DAPP1, DDX60, DDX60L, DHX58, DTX3L,
DYNLT1, EIF2AK2, ENPP2, ENTPD5, EPHB2, EPSTI1, ERAP2, FBXO6, FGL2, FPR3, FUT4, FXYD6, GBP1, GBP2, GBP3, GBP4, GBP5, GCH1, GIMAP2, GIMAP4, GIMAP6, GMPR, GRIN3A, GSDMD, GTPBP1,
HACD4, HELZ2, HERC5, HERC6, HLA-DPA1, HLA-E, HLA-F, HPSE, IDO1, IFI16, IFI27, IFI35, IFI44, IFI44L, IFI6, IFIH1, IFIT1, IFIT2, IFIT3, IFIT5, IFITM1, IFITM2, IFITM3, IGF2BP3, IL10RA,
IL15RA, IL1RN, IL4I1, IRF1, IRF7, ISG15, ITGB7, ITM2B, JADE2, JUP, KIAA0040, KIAA1671, LAP3, LGALS2, LGALS3BP, LGMN, LILRA5, LILRB1, LILRB2, LILRB4, LRP10, LSS, LY6E, LYN, MARCKS,
MASTL, MCL1, MCOLN2, MNDA, MVB12B, MX1, MX2, MYD88, N4BP1, NADK, NAMPT, NAMPTP1, NAPA, NCF1, NCOA7, NECTIN2, NEURL3, NFE2L3, NLRC5, NMI, NT5C2, NT5C3A, NUB1, NUPR1, OAS1,
OAS2, OAS3, OASL, OGFR, PARP10, PARP12, PARP14, PARP9, PHACTR4, PLSCR1, PML, PNPT1, PPM1K, PSMA4, PSMB8, PSMB9, PSME1, PSME2, RAB8A, RABGAP1L, RASGEF1B, RBCK1, RGL1, RICTOR, RIGI,
RIN2, RNF114, RNF19B, RSAD2, RTCB, RTP4, RUBCN, RUNX3, SAMD9, SAMD9L, SCIMP, SCRN1, SDS, SECTM1, SEPTIN4, SERPING1, SHFL, SIDT2, SIGLEC1, SIGLEC14, SLAMF7, SLC31A2, SLFN5, SMCHD1, SMCR8,
SOD2, SP100, SP110, SP140, SPATS2L, SPTLC2, SRGAP2, SSB, ST6GAL1, STAT1, STAT2, STIMATE, STOM, TAGAP, TAP1, TAP2, TASL, TDRD7, TENT5A, TINF2, TLR3, TMEM123, TMEM140, TNFSF10, TNFSF13B,
TOR1B, TRAFD1, TREX1, TRIM14, TRIM21, TRIM22, TRIM25, TRIM26, TRIM34, TRIM38, TRIM5, TRIM56, TYMP, UBE2L6, UNC93B1, USP18, VAMP5, WARS1, XAF1, XRN1, XXBAC-BPG246D15.9, ZBED1, ZCCHC2, ZNF702P, ZNFX1

Down-regulated or lower (250):
PHLDA1 CRYL1 MYO1B PAPSS2 PCSK6 PLK1 ATP9A SLC37A2 FSCN1 PRKCA FARSB ACOT11 ANLN SELENOP ANKH XYLT1 CCL22 MCM2 RPL35A TOP2B VCL PADI2 ATAD2 CA2 UHRF1
NAV1 SLC9D1 SYNJ2BP HNRNPA1 CCNB1 NUP210 MCM7 TBC1D14 MPC2 PRKACB BHLHE40 OSTC PPIP5K1 PRADC1 FEN1 HS2ST1 MYLK MCM4 CDA PRKAR2A KIF11 STMN1 LGI2 CLCN3 NRGN
GLS CALU RPS3A FBP1 ATPSCKMT SGMS2 KANK1 RPL3 CEP55 RPS6KA3 MREG SKAP2 GASK1B LIMA1 SBNO1 SSBP3 ACOX2 MYC PRC1 CBX5 TNC TRIB1 SHCBP1 MTMR1 DEGS1
PAICS GNG2 PLB1 TOMM40 ZMAT3 ATP5MC3 CNIH3 RASSF2 KCNK6 CYCS RRM2 NACC2 TMEM168 AK5 DPYSL3 TNFRSF10D ANKRD50 HPCAL1 FASTKD1 DNAJB5 PPIP5K2 BRI3BP NIBAN2 SPRED1 PABPC4
CSRP1 PRKACA RPS6KA1 NRP1 ADK RPL10A ABLIM3 EEF1G GALNT11 MTMR2 OPN3 IMPDH2 NSD2 WDR12 CDR2 PALLD RPL7A RPL23 CERK DCAF6 TRIM24 GBE1 PLAU H2AZ2 MCM6
SESN3 DBN1 TSPAN15 COTL1 SLC16A10 EIF4B RFLNB OAT NCAPG2 NT5DC2 MYO9B EEF1B2 MICAL2 STEAP3 FAM168B GPR34 PRRC1 F3 TIMM21 PKP4 APPL2 SLC20A1 MRPS6 CALM2 FNBP1L
RPS6 LGALSL CDC20 PTPN11 TDRD9 RAB4A RPL7 YWHAG USP46 BDH1 MKI67 GPATCH11 SEPTIN9 TBXAS1 OCSTAMP MYO1D CHST15 UBE4B SPRING1 GPR183 HS6ST1 NUMB MAN1A2 GUF1 TSPAN13
AKAP6 CIAO1 NCAPG FCAR MMD EPAS1 CCNE2 BUB1B IQGAP3 KIFC1 ADGRE3 MAP7 ATP13A3 ATPAF2 TOP2A OSBPL8 RPLP0 ARB2A ZNF219 PDK1 RAPH1 BCAT1 SH3YL1 MXD4 CSRP2
EHD3 ITGA6 MORF4L2 RPL5 DUSP7 CSF1 ACTG1 ETV5 CLIP2 VNN1 TMC8 WDR37 ACO1 CLN8 MAD2L1 H2AZ1 TLE3 WIPF3 RPS23 EIF3L JAML CLIP4 PYGL SFXN1 CD9
ARAP3 TIMM10 NCAPH TNFSF14 GFM1 RPS26 TUBB LAT2 RPS3 E2F1 SLC12A6 CCNY UBASH3B DSTN CLEC5A VKORC1L1 COLEC12 PHETA1 LRRC28 SPAG5 MTSS1 IL16 HADH TMEM273 TTC3
